BRD-U94846492_Quinine hemisulfate salt monohydrate_SNUC5_6.0_h_10.0_um
Homo sapiens, Harmonizome dataset LINCS L1000 CMAP Signatures of Differentially Expressed Genes for Small Molecules

Set type: small molecule perturbation
Association: gene-small molecule associations by differential expression of gene following small molecule perturbation
Measurement: gene expression by L1000 assay

Increased expression (96):
- CASP2 (caspase 2)
- FGF2 (fibroblast growth factor 2)
- LGR5 (leucine rich repeat containing G protein-coupled receptor 5)
- KIF5C (kinesin family member 5C)
- UST (uronyl 2-sulfotransferase)
- DDX3Y (DEAD-box helicase 3 Y-linked)
- WNT5A (Wnt family member 5A)
- MAST2 (microtubule associated serine/threonine kinase 2)
- BEX1 (brain expressed X-linked 1)
- GCH1 (GTP cyclohydrolase 1)
- TSPAN13 (tetraspanin 13)
- ETS2 (ETS proto-oncogene 2, transcription factor)
- SKIC8 (SKI8 subunit of superkiller complex)
- LAMA4 (laminin subunit alpha 4)
- SFTPD (surfactant protein D)
- 1060P11.3
- DYNC1I1 (dynein cytoplasmic 1 intermediate chain 1)
- KDM5D (lysine demethylase 5D)
- TFF3 (trefoil factor 3)
- SCD5 (stearoyl-CoA desaturase 5)
- TSPAN7 (tetraspanin 7)
- FOLR1 (folate receptor alpha)
- COL4A5 (collagen type IV alpha 5 chain)
- SIK1 (salt inducible kinase 1)
- GPC3 (glypican 3)
- TRAF3IP2 (TRAF3 interacting protein 2)
- TSPAN8 (tetraspanin 8)
- ALDH1A1 (aldehyde dehydrogenase 1 family member A1)
- GIMAP5 (GTPase, IMAP family member 5)
- XPO7 (exportin 7)
- RBPMS (RNA binding protein, mRNA processing factor)
- DNAJB6 (DnaJ heat shock protein family (Hsp40) member B6)
- NEFH (neurofilament heavy chain)
- UCP2 (uncoupling protein 2)
- TUSC3 (tumor suppressor candidate 3)
- CLGN (calmegin)
- STC1 (stanniocalcin 1)
- FABP6 (fatty acid binding protein 6)
- SPOCK1 (SPARC (osteonectin), cwcv and kazal like domains proteoglycan 1)
- OBSL1 (obscurin like cytoskeletal adaptor 1)
- TNNC1 (troponin C1, slow skeletal and cardiac type)
- AKR1C2 (aldo-keto reductase family 1 member C2)
- STOM (stomatin)
- IRAG2 (inositol 1,4,5-triphosphate receptor associated 2)
- MEP1A (meprin A subunit alpha)
- CDH2 (cadherin 2)
- MAMLD1 (mastermind like domain containing 1)
- OGT (O-linked N-acetylglucosamine (GlcNAc) transferase)
- H1-2 (H1.2 linker histone, cluster member)
- WIF1 (Wnt inhibitory factor 1)
- FHL1 (four and a half LIM domains 1)
- RABAC1 (Rab acceptor 1)
- ABCG2 (ATP binding cassette subfamily G member 2 (JR blood group))
- ACLY (ATP citrate lyase)
- PLCB1 (phospholipase C beta 1)
- PAK1 (p21 (RAC1) activated kinase 1)
- MLLT11 (MLLT11 transcription factor 7 cofactor)
- ABCC5 (ATP binding cassette subfamily C member 5)
- HDGFL3 (HDGF like 3)
- TCTA (T cell leukemia translocation altered)
- MAGEA3 (MAGE family member A3)
- PIM1 (Pim-1 proto-oncogene, serine/threonine kinase)
- FGF13 (fibroblast growth factor 13)
- BMP2 (bone morphogenetic protein 2)
- CASP10 (caspase 10)
- DOK5 (docking protein 5)
- TRIM22 (tripartite motif containing 22)
- EIF1AY (eukaryotic translation initiation factor 1A Y-linked)
- AKR1C3 (aldo-keto reductase family 1 member C3)
- AKR1C1 (aldo-keto reductase family 1 member C1)
- CACNA2D2 (calcium voltage-gated channel auxiliary subunit alpha2delta 2)
- MAGEA6 (MAGE family member A6)
- SELENBP1 (selenium binding protein 1)
- ADGRE5 (adhesion G protein-coupled receptor E5)
- PDK4 (pyruvate dehydrogenase kinase 4)
- CLU (clusterin)
- CIT (citron rho-interacting serine/threonine kinase)
- TENT5A (terminal nucleotidyltransferase 5A)
- TIMP4 (TIMP metallopeptidase inhibitor 4)
- PLPP1 (phospholipid phosphatase 1)
- FBN2 (fibrillin 2)
- MIA (MIA SH3 domain containing)
- CYP4B1 (cytochrome P450 family 4 subfamily B member 1)
- NR3C1 (nuclear receptor subfamily 3 group C member 1)
- SLC26A2 (solute carrier family 26 member 2)
- UBE2J1 (ubiquitin conjugating enzyme E2 J1)
- NRCAM (neuronal cell adhesion molecule)
- CALCA (calcitonin related polypeptide alpha)
- ELMO1 (engulfment and cell motility 1)
- CACNA1A (calcium voltage-gated channel subunit alpha1 A)
- ACKR3 (atypical chemokine receptor 3)
- USP7 (ubiquitin specific peptidase 7)
- TGFBR2 (transforming growth factor beta receptor 2)
- SPP1 (secreted phosphoprotein 1)
- CSPG4 (chondroitin sulfate proteoglycan 4)
- SCRG1 (stimulator of chondrogenesis 1)

Decreased expression (117):
CDC42BPA, SRP72, LAP3, IARS2, CRK, PDLIM3, IDI1, COL8A2, ATP5F1E, SCNN1A, S100A2, CAST, CST6, CRABP2, SPINK1, ATAD2, FGFR2, SKAP2, PLEKHM1, CA2, LSM5, MAT2A, IPO13, CDC20, MSMO1,
ASS1, S100A9, HPGD, HMGCS1, XIST, RRM2, NMU, JPT1, ADAM9, DPT, DCN, NDUFB4, COL3A1, HACD3, BPHL, ZDHHC6, PPA1, BID, ATP5PD, PLAAT3, NUSAP1, SEMA3C, PLAU, ADAMTS5, LGALS3,
CAPN2, DLD, TPM4, GOLT1B, EHF, TUBB2A, NFIB, PLS3, NDUFA6, G0S2, SLC38A2, VNN1, POLR2I, ATP11B, GOT1, TNFRSF21, MKNK1, CXCL14, TES, LDLR, MCM6, PPT1, PLGRKT, MMP7, CSTA,
MTERF3, AREG, ERGIC2, SUPV3L1, SERPINB5, HSPA8, PON2, DSTN, CYCS, CALML5, CCNB1, RAB32, IARS1, GOLM1, BIRC3, AZGP1, ACD, CTNND1, GNAS, KRT19, PTGDS, VCAN, S100P, RAC1, UBE2E3,
DIPK1A, EBNA1BP2, AKR7A3, JMJD6, CLEC11A, PDZK1IP1, CAV2, LGALS1, CAMK2N1, GTPBP8, MEIS2, PRDX2, IL10RB, DEGS1, KLK10, CYP51A1, FGFBP1
